Organism: Homo sapiens
Source: BioGRID ORCS
Library: Human CRISPR Library v.1.1 (CRISPRn, knockout, Cas9)
Format: Pool, negative selection
Genes scored: 17995
Analysis: BAGEL
Hit criterion: Score.1 (Bayes Factor) > 0.0
Study: Behan FM (2019), PMID 30971826

Hits (1699):
RSL24D1, RPS14, VARS1, ECD, ATXN10, EIF4A1, EIF3B, TOE1, WDR77, CPSF2, KCTD10, ATP6V1C1, KAT8, EIF4A3, YRDC, YBX1, XAB2, WEE1, WDR74, WDR33, WDR18, VPS25, VCP, UBTF, UBL5,
UBE2I, UBA52, POLR1F, TUBB, TOP2A, TBC1D3F, SRSF2, SRP54, SOD1, SNRPG, SNRPF, SNRPE, SNRPD1, SF3B5, SF1, SBDS, RUVBL2, RPSA, RPS7, RPS4X, RPS3, RPS29, RPS28, RPS27A, RPS23,
RPS20, RPS18, RPS16, RPS15, RPS12, RPS11, RPL7A, RPL7, RPL38, RPL37A, RPL36, RPL34, RPL32, RPL31, RPL30, RPL3, RPL24, RPL23, RPL21, RPL19, RPL18A, RPL17, RPL15, RPL13, RPL11,
RGPD6, RCC1, RBM39, QARS1, PSMD6, PSMB3, PSMA7, PSMA6, PSMA3, PSMA2, PRPF38A, PPIAL4G, PPAN, POP5, POLR3B, POLR2K, POLR2B, POLR2A, POLD1, PMPCB, PLGLB2, PHF5A, PHB2, PHB1, NUTF2,
NSL1, NSF, NOP58, SNU13, NEDD8, NARS1, CIAO3, NAA50, MFAP1, MED6, MARS1, MAK16, LSM3, LCE1E, KIF23, KIF11, ELP1, IARS1, H2BC7, HEATR1, GPN2, RACK1, GMPPB, FAM86B1, ESPL1,
EIF3F, EEF1A1, DTL, DDX56, DDX54, DBR1, CTDP1, CSE1L, CPSF3, CDC27, CCT8, CCT3, BCL2L2-PABPN1, BANF1, AURKB, ATP6V0D1, ATP6V0C, ATP2A2, ARL2, ARIH1, ARF4, ANAPC10, ALG1L1P, ACTR10, ABCE1,
SART3, NOP56, CKAP5, MED11, GINS4, ERCC3, RPL10A, RPP21, COPB2, COPS5, SF3B6, YJU2, KRTAP5-10, RPS19, NIP7, CRNKL1, RPA3, NAT10, PSMD12, PRMT1, THOC2, SNRPA1, SF3B4, RANGAP1, POP1,
XRCC6, TTC27, RPL8, CCT4, DYNC1I2, FAU, TSR2, TRAPPC1, PRPF19, LRR1, SF3A3, SRP19, PPWD1, BIRC5, SRSF3, TIMM10, UFD1, COPB1, SARS1, SNRPD3, PSMG4, SEC13, TUBA1B, RPL27A, SRSF7,
PGD, DAD1, PLK1, LSM7, HSPA9, GSPT1, EIF1AX, CDC16, TRIAP1, HYPK, DHDDS, ALG2, ATP6V1A, NUBP1, POLR3A, LONP1, HMGCS1, RRS1, RRM1, RPP25L, TBCB, RPL23A, SMU1, LUC7L3, PRIM1,
MAD2L1, HNRNPK, RRN3, DARS1, PUF60, PSMC2, EEF2, PRELID3B, CDC7, CIAO2B, PAFAH1B1, SNRPD2, SNUPN, PSMD11, PCID2, LYRM4, NIFK, TSLIG1, TIMM9, CHCHD4, MYH9, RPLP0, ERCC2, NAA38, TONSL,
RPLP1, ATR, YARS1, VPS28, GTPBP4, ALG1, ERH, ATP5F1A, GUK1, MED4, RPL36A, CDK1, ACTB, LSM5, LAS1L, DHPS, HNRNPU, ABCB7, TICRR, GTF2E1, RBMX, UTP4, GGPS1, NEDD1, GOSR2,
FIP1L1, SUPT5H, RPL12, POLR2F, RFC5, DHX37, SF3B3, EXOSC4, SEM1, RPP38, ZNG1A, GPX4, NCBP1, RAC1, RAN, TUBGCP4, MDN1, KIF18A, TIMM13, EIF3A, PRPF4, CDK7, CENPM, ALDOA, IGBP1,
RPL5, XRN2, ELAC2, H2AC14, H2BC15, PNO1, RPL26, PRELID1, RHOQ, ZNHIT2, NHLRC2, LSM2, GINS2, DTYMK, STX5, RPS8, SMC4, PSMB6, SKIC8, TBCD, RRP7A, EFL1, ORC6, GTF3C5, IPO11,
SLU7, RABL2A, RPL6, SPRTN, NAA15, SYMPK, ANAPC2, TCP1, TRMT112, CEBPZ, NPIPA5, SUPV3L1, POLR2H, RBM17, PAK1IP1, ELOB, GTF2E2, CDC20, USP17L5, COPZ1, WDR43, SACM1L, PRPF8, ISCU, MPHOSPH10,
RSL1D1, TUBGCP3, RPS21, SPC25, DKC1, RBM14, POLR3H, DNM2, NAPG, RBX1, U2AF2, CCNK, TOP3A, SNAPC3, OSGEP, EXOSC2, PSMB4, CLP1, PPP1R12A, MED31, INTS11, PRAMEF6, EXOSC3, PES1, IKBKG,
EIF2B4, CTU1, NBAS, PPP4C, RTF2, BCAS2, COPS2, DDX21, CDC45, ANAPC1, U2AF1, MCM5, MCM6, UPF1, METTL16, RPS5, CDC23, PCYT1A, RPLP2, NCBP2, ELP2, GTF3C1, SOD2, NCAPG, GTF2A2,
UTP6, WDR75, LTO1, SLC25A3, FARSB, BUD23, SUPT16H, PAM16, MED22, TRNT1, PSMA1, RPAP1, SNAPC4, ZPR1, PPIL2, MOCS3, WDR83, AQR, DDX49, DDB1, RACGAP1, IMP4, BRF2, POLR2G, SSRP1,
PSMB5, EIF2B2, POLR1E, SSU72, NELFA, SNRNP25, CDT1, EIF3D, CARS1, RPL13A, HAUS1, CDK9, HNRNPL, ALG14, TRAPPC8, CFLAR, USP39, WDR3, WDR12, GRPEL1, MED20, MAP3K7, RNF20, TXNL4B, SNRNP70,
NUF2, UTP20, GINS1, SNRNP200, POLR3F, INTS9, PSMC3, KARS1, CAPZB, MTBP, HCFC1, ATG9A, PCF11, EIF2S3, VPS18, RBBP4, BUB3, CHMP4B, PRC1, MCM2, TPT1, RINT1, PDPK1, GABPA, OGT,
INTS2, POLR2C, FDX2, SAMM50, GNL3, MED28, FERMT2, ATP6V1B2, GPN1, RHEB, CCT6A, DDX20, SS18L2, CENPK, FTH1, EPRS1, EFTUD2, SPCS3, LAMTOR3, PCBP2, CINP, NOL9, PDCD7, AARS1, PFDN6,
CHEK1, DIMT1, UXT, AAMP, DDX41, RIOK2, SUPT6H, CDC42, TOP1, CWC22, KRR1, NAPA, ELP4, DYNLRB1, CRCP, DUT, TUBG1, DDX47, LETM1, SNAPC2, TUT1, DDX51, TOPBP1, DNMT1, EIF6,
HDAC3, SNF8, PWP2, RCL1, NVL, SPC24, PNPT1, THOC7, HAUS3, LSM4, NOB1, TOMM22, AATF, AFG2B, ILF3, VCY, PSMD3, MED27, PSMB2, ARFRP1, PRMT5, RAD51, NOP16, MRPL34, DHX8,
ANKLE2, ELOC, CFAP298, GNB1L, GTF2B, PGAM1, TANGO6, PKM, RBBP6, UTP15, THOC5, PPIL4, POLR2L, UPF2, UTP25, GOLGA6A, HAUS6, TPX2, SRSF1, RBM25, COPS8, SNAPC5, EIF4E, RPL14, UBE2N,
TLK2, SRPRB, COPE, MYBBP1A, SNRPB2, THOC3, COPA, HGS, SPDL1, HAUS4, NELFB, RBBP5, DNLZ, POP4, GPKOW, EXOSC6, RPF2, KPNB1, DHX35, MTREX, PSMD2, PREB, NRF1, GTF3C2, THG1L,
SNRPB, RMP64, PPP1CB, POLR2E, BOP1, AIFM1, CENPN, KRTAP9-4, HTATSF1, EIF3CL, RBBP8, LARS1, PSMA5, TFIP11, ABT1, SMC6, LSM11, IFITM3, CACTIN, TIMELESS, NDUFC2-KCTD14, NSA2, WDR7, EXOSC8, PKMYT1,
PSMC6, PLRG1, GPS1, ACTL6A, GEMIN4, RPL18, CENPA, ATP6V1E1, DYNC1H1, EIF2B5, MTPAP, POLR1B, PWP1, SDE2, WARS1, RPS9, NUDT21, EIF3I, RPA1, PSMB7, TXNL4A, POLR3C, POLR1C, NOC4L, IMP3,
DDX10, SPOUT1, EIF3E, SRBD1, WDR82, RPL28, CDIPT, GOLT1B, XPO1, PPIL1, ALYREF, RTCB, AK6, RNPC3, RPL4, SEC61G, NAA20, ELP3, CLNS1A, NUS1, UBB, COXFA4, DDX59, CDC123, PSMD14,
SF3A2, NOP14, POLR2I, RPL27, RBM19, RABGGTB, GTF2H2, RBM22, SCD, CHAF1B, CMPK1, NRDE2, POP7, CENPC, GRWD1, MASTL, PSMD4, RPS6, FARSA, RARS1, PGGT1B, CTCF, NOL10, PPA1, EIF1,
EXOSC7, DDX52, INTS7, NELFCD, DMAP1, CCNA2, DCTN3, RIC1, WDHD1, CCT7, MED26, DDX18, MCM4, CCDC59, NOL8, GTF2H2C, PPP1R7, TEX10, EIF2B3, TOMM40, HARS1, EIF1AD, NOPCHAP1, H2BC3, ZNF207,
DHX9, CENPE, HAUS5, TRAPPC3, IPO13, TIMM44, CPSF1, PPP2R1A, SPCS2, DNAAF10, RNMT, TSR1, POLR3K, TPR, POLR1H, RFC3, TIMM22, DPH3, RNF113A, TRAPPC2, PFDN1, RFC4, DNAJA3, TAF1C, DHX33,
NCAPG2, WDR25, RMP24, RPF1, ANAPC4, INTS4, RPS24, MEPCE, SMC3, NOP10, KIN, POLA2, RRP12, MVK, DNAJC19, BRF1, TARS1, HNRNPH1, PLK4, STRAP, POLE2, CHMP6, RPL35, ITGAV, CDC37,
H2BC4, RPS13, H2BC9, ATP6V1D, NR2C2AP, AHCTF1, DGCR8, PFDN2, DHX36, TRAPPC11, PRPF40A, EBNA1BP2, KANSL2, INO80B, XRCC5, NPLOC4, POLR2D, POLR3E, RPL35A, PABPN1, LCE2A, RRM2, ARCN1, PSMA4, AFG2A,
SAE1, RRP15, DHX38, RPP14, GGTLC2, DDOST, CIAO1, SNRNP27, LSM10, PSMD7, URI1, ZBTB11, RPE, ARMC7, KTI12, SIN3A, RPS15A, TIMM29, SAP18, SNW1, EIF2S1, VIRMA, GNL3L, NCAPH2, NDUFB9,
NOL6, PPP1R11, ALG11, METAP1, TAF1B, SLC35B1, ATP6V1H, ATP6V1G1, TFDP1, PTK2, PMF1, HSCB, RRP9, TTC1, HINFP, DDX27, STX18, ACTR2, SF3B1, CCT2, RPL22, GNL2, EMC3, SRPRA, NDUFA3,
GEMIN7, NUBP2, NFS1, GARS1, FAM32A, SDAD1, PSMG3, CBFB, NMD3, SETD1A, MTOR, ETF1, TUBGCP2, MED21, PSMD1, FNTA, CSTF3, MBTPS2, KRTAP4-2, EIF5A, HJURP, PELP1, HAUS2, TAF10, CTNNBL1,
MRPL45, TUBA1C, DCTN6, VCX, YAE1, ELOF1, NUP160, SMG6, GLRX3, TAF1A, DHX15, MMS19, UBA1, MRTO4, RIOK1, NKAP, NACA, MFN2, PSMB1, MCRS1, TFRC, MED14, AP2S1, TMA7, USPL1,
LTV1, INTS8, SYS1, PTDSS1, ERVW-1, NUP85, ATP5F1D, PFDN5, PDRG1, PRPF38B, ARPC4, UBE3D, TRAF6, AFG3L2, CHAF1A, MED17, RAE1, NPM1, THOC1, SRP68, INTS10, COQ4, BCCIP, RELA, SCFD1,
POLA1, CCNH, DDX11, CDC6, POLD2, SUGP1, LSG1, NLE1, KIF4A, PCNA, FLCN, WDR36, TRAPPC5, BRIX1, PDCD11, SRP72, MRPL17, WBP11, SMC1A, HAUS7, CLASRP, CDC73, H2BC6, CIAPIN1, TP53RK,
SF3A1, PMPCA, MRPL55, EIF3C, PYROXD1, USP36, CHMP2A, MRPL41, RNGTT, SRSF11, RRP1, UQCRFS1, PTPN11, CUL3, CHUK, HNRNPC, MRPL36, RBMXL1, SNAPC1, RASA4, ZNF407, NOC2L, WAC, AP2M1, TRMT5,
DNAJC17, ESCO2, ARGLU1, KRTAP5-6, ZCCHC9, GEMIN6, ZNHIT3, ISG20L2, NUP133, RAB18, PAK2, TUBGCP5, ESS2, CEP192, TAF2, SSB, CDC26, EXOSC9, KCMF1, GABPB1, PRPF18, RAD51C, CENPW, CHERP, EMC7,
MYC, RRAGA, KRTAP5-11, GTF2H3, GPHRA, TELO2, RAMAC, ATP6AP1, PPP1R2, CSNK2B, ZNF335, TUBGCP6, ATP6V0B, SRRT, UTP18, TTC4, MAT2A, LAGE3, 729574, ZBTB35, NUDC, NGDN, NDOR1, NSMCE2, SRFBP1,
NSMCE3, TAF7, PSMD13, SMNDC1, MARS2, RPAP3, C3orf38, U2SURP, NHP2, TMA16, VPS16, HNRNPM, ACTR5, SMC2, HAUS8, MED9, UBR4, CDK11A, NDUFA11, SEC11A, MRPL46, MCM3AP, URM1, DEFB103B, H2AC16,
TSG101, WDR70, SMG7, GEMIN5, C12orf75, TXN, PRR13, DCTN4, RPN1, RABGGTA, DHX16, ILF2, SENP6, SAP30BP, COPS4, MCTS1, IDI1, MMS22L, LIN52, TCOF1, ORC4, CRIPTO, SGO1, GTF2F2, UBA2,
UBE2L3, PCBP1, OSBP, BYSL, INTS3, DDX24, TOMM20, NUP214, TAF1, AKIRIN2, SMC5, OIP5, INCENP, MRPS25, NUP205, NUFIP1, ESF1, VCX2, NOTCH2NLA, GTF3A, UBAP1, ACTR6, UQCRC2, UBE2C, KRTAP4-11,
MED29, BNIP1, NPAT, MRPS14, SUPT4H1, CTAGE9, INO80, NDUFA13, TRAPPC13, FDXR, TTI2, RPP30, NUP62, FCF1, NOL12, PSMC4, VPS37A, VHL, ABCF1, POTEM, MBTPS1, WDR5, MED30, C19orf53, TSEN2,
INTS15, ATP5MG, SDHC, PISD, RAB1B, TNPO3, GAPDH, POLE, MRPL57, PRAC1, MCM3, ACO2, TERF1, GRB2, TMEM183A, GPN3, IARS2, PNN, CNOT7, DAP3, SNRNP35, MRPL27, URB1, SKA1, ZNF492,
HMGA1, TTI1, SSX4, NCAPH, EXOSC5, CPSF6, BMS1, MRPL48, PIK3C3, HMGCR, MLST8, TINF2, CCT5, FSAF1, TRIR, TBL3, ELP5, IPO7, NDUFA9, SYVN1, SYF2, RPS10, DHX30, NOM1, LEMD2,
GTF3C4, CTU2, CCAR1, NOP9, SSX2, SLC39A7, TSEN34, MRPL38, ZNF236, MORF4L1, SRSF10, PDSS1, NUP54, MRPL53, NDUFB3, PGAM4, DCTN5, CKS2, EEF1B2, TAF5, SKA2, OGDH, SHQ1, CHMP7, SEPHS2,
ZNF830, TRMT6, VARS2, ANAPC5, COG8, ALG10B, COX6B1, AIRIM, LDHA, YIPF5, GBF1, EIF5, WDR48, H2AC15, GEMIN2, NDC80, METAP2, EIF2S2, USP37, ALG10, FKBP1A, MED18, POLR1G, NOL7, KRTAP21-1,
LCE1F, URB2, BRD4, TDG, ISCA1, PGS1, NDUFB4, THAP1, MRGBP, UTP11, YKT6, DHFR2, RGPD1, SMS, EXOC3, RBMX2, RTF1, RAD17, KRTAP9-6, TPRKB, EXOC1, RICTOR, RPS19BP1, POLR1A, VMA22,
SFSWAP, SLBP, UTP14A, ORC1, YJU2B, TSEN15, SRCAP, QRSL1, RPA2, USP8, WBP1, CENPL, NELFE, MSTO1, GET3, BDP1, EWSR1, EGR2, GGTLC1, COX17, CRCT1, MRPS26, POLD3, USP10, USB1,
DENR, LAMTOR4, LAMTOR2, NUCLEOLIN, SMARCA5, HSPA8, SLC16A1, ATP5PO, MIS12, ATP5F1B, RPTOR, CHMP3, MRPS34, POMP, BANP, EIF3G, ATP6V1F, GTF2A1, KPNA4, CDC5L, RANBP1, NDUFB1, RFPL4A, PTMS, BTF3,
DROSHA, SMG5, VPS53, GATAD2A, RPUSD4, ZNF511, UBE2S, FXN, FAF2, PSMC1, LCE2C, MZT1, ZMAT2, PRPF6, PPP1R10, DDX23, SRF, LCE1A, SNRNP40, OLA1, WNK1, ACTR8, GTF3C3, FMC1-LUC7L2, VPS13D,
CPSF4, WTAP, YARS2, HIGD2A, ROMO1, RPL7L1, SLC3A2, NUDT4, LRPPRC, RAD1, NCAPD2, GTF2H4, ISCA2, RNF31, ELL, DCTN2, IL3RA, POTEI, XRCC3, ATP5F1C, GINS3, H3C13, USP17L10, MRPS10, BRI3,
POTEJ, MCM10, PNKP, CDK6, GEMIN8, LIN9, MRPS22, MRPS33, GCSH, ZNG1C, RB1CC1, EIF3M, SUDS3, CCNC, UBE2NL, SPDYE1, MT1E, LCE2D, GTF2H1, ATP5PF, FAM25A, AMD1, ATP23, SLC7A6OS, FBXW11,
AURKA, RAB6A, METTL14, INTS6, ZNF658, ADSL, CSNK1A1, NDUFS8, NUTM2F, NDUFA8, FBXO5, PRKAR1A, COX20, SMG1, MEIS3, LSM6, RFT1, MED19, EFR3A, NME2, MRPL11, TEAD1, FCGR1BP, SLC25A38, COX7C,
INTS13, CENPI, STIL, H2BC11, CHCHD3, SURF6, FDPS, COX6A1, VMA12, KANSL1, MRPL43, CDK5RAP3, DSN1, PIK3R4, ZMAT5, MRPS17, MIS18BP1, IFNL2, USE1, ZNF285, PA2G4, E4F1, FUBP1, RFC2, SUGT1,
EXOSC1, PABPC1, NUP107, TRMT10C, DUXA, GPI, PAPOLA, TRRAP, TMEM258, DNAJC8, CCDC86, BUB1, SVBP, ANAPC11, DR1, MCM7, EAF1, INTS12, EMC2, PTTG1, UBE2V1, SBNO1, SRP9, KRTAP4-7, RWDD4,
SMARCE1, AKR1B15, H2BC8, ERCC6L, PFN1, CNTNAP3B, SHOC2, CCNB1, LCE2B, ZNF593, ARPC3, SLC25A5, PARS2, MAX, NDUFS7, INTS1, LIMS4, H2AC17, RBM8A, PTTG2, EIF4G1, ARPC2, RAP1B, SFPQ, NUP50,
HMGB3, RNF4, ACACA, ZC3H13, VPS35, SLC9B1, ATP5PB, PIK3CA, VPS29, CLDND2, CEP97, TRPM7, VPS52, ADSS2, TFAM, CCDC12, TRMT61A, NDUFB7, COG3, UBA3, EXOC5, STARD7, SHLD2, TIMM50, MRPL37,
SART1, EEF1G, TPTE, RPP40, CYCS, NRAS, BCLAF1, ZNF141, WFDC9, DONSON, NAA35, TGS1, GFER, NAA25, MRPL35, DSCR4, CCDC144A, PRAMEF5, KDM5B, TRA2B, ZNF85, TKT, TTF1, ZNF730, SF3B2,
MS4A7, RNPS1, DDX46, VMP1, TRIM49D1, LAMTOR1, LGALS9, DNAJC11, PSMD8, PPIE, ST3GAL1, COPG1, SDHD, PIGC, ORC3, ZNF532, KRTAP5-1, CLTC, MRPL39, AK4, HYOU1, DIDO1, PDCD5, DEXI, NDUFC2,
CHCHD2, YY1, RPAP2, CASTOR3P, COX6C, KLRC2, GPHRB, FNBP4, ALG13, EFNA3, BIRC2, H3-3B, TUBG2, FNTB, HSPA5, COG1, PTCD3, CRLS1, USP7, TEFM, RNF11, TAF8, UPK3BL1, ISY1, DBF4,
RPS2, PTBP1, BCL2L1, PRDM10, PYURF, PKN2, YTHDF2, BOLA3, SEPSECS, USP5, ACTR3, MAD2L2, GPR37L1, MRPL9, NSMCE1, DDX5, KRT86, HMGN2, MRPL32, SASS6, TIPRL, ARPP19, INTS5, RHOT1, FCGR1A,
MRPL18, NOP53, KRTAP5-5, RAB40A, SARS2, ZBTB17, NDUFB8, MRPL51, KRTAP12-4, MRPL54, UQCRQ, DNTTIP2, KRTAP5-8, MRPL50, NDUFAF1, GFM1, LEO1, MAGOH, POU5F1, MRPL28, ITPK1, UBE2D3, RNF103-CHMP3, NFYB, MATN4,
MRPL49, IK, PNMA6A, AMY1B, OCIAD1, MRPL21, KAT5, UTP23, HSD17B10, NUP155, PARL, WDR46, ARMC10, SLC35A2, ZNF574, HSP90B1, KLF12, RUVBL1, RRAGC, SETD1B, CDCA8, RPRD2, DPY30, PAF1, TAF6,
RMND1, VDAC2, TIMCC, FTSJ3, ATL2, NUP43, ASMT, EIF4B, ZWINT, BUD31, MRPL44, SCARB2, CSTA, TTF2, TOR1AIP2, FAR2, MSL1, HSPA13, LIMS3, MCMBP, PIN4, SERP1, HSPE1-MOB4, CYC1, SEC62,
BAZ1B, HSPE1, MRPS35, NOC3L, BAP1, SRP14, SSX5, ZNF286B, PRKRA, F8A3, MTMR6, DARS2, CD3D, NUP153, TIPIN, MTFMT, NFRKB, ZNF729, RPL26L1, MRPS31, ARL4A, OTUD4, METTL3, MRPL4

Screen: Cell-essential genes in SK-MG-1
Genes with a Scaled Bayesian Factor (BF) greater than 0 were identified as fitness genes (hits) for this cell line in this CRISPR screen. The modified BAGEL analysis computed gene-level BFs by the sgRNAs by averaging them instead of summing them. A 5% FDR threshold was used.
Cells: SK-MG-1 (Astrocytoma Cell Line)
Setup: Timecourse, 14 Days
Phenotype: cell proliferation
